ceforanide-2447
Homo sapiens, Enrichr library Old CMAP

Set type: genes differentially expressed after treatment with a drug or compound
Resource: http://www.broadinstitute.org/cmap/

Up-regulated or higher (100):
- CA5B (carbonic anhydrase 5B)
- FOXF1 (forkhead box F1)
- PROCR (protein C receptor)
- ST3GAL4 (ST3 beta-galactoside alpha-2,3-sialyltransferase 4)
- PER2 (period circadian regulator 2)
- TSKU (tsukushi, small leucine rich proteoglycan)
- CIB2 (calcium and integrin binding family member 2)
- SLC17A2 (solute carrier family 17 member 2)
- GPR132 (G protein-coupled receptor 132)
- INA (internexin neuronal intermediate filament protein alpha)
- POLDIP3 (DNA polymerase delta interacting protein 3)
- EZH1 (enhancer of zeste 1 polycomb repressive complex 2 subunit)
- IGHM (immunoglobulin heavy constant mu)
- PCDHGA10 (protocadherin gamma subfamily A, 10)
- TAT (tyrosine aminotransferase)
- NOX1 (NADPH oxidase 1)
- SIGLEC9 (sialic acid binding Ig like lectin 9)
- TRIM10 (tripartite motif containing 10)
- LAMP1 (lysosome associated membrane protein 1)
- TGFBR2 (transforming growth factor beta receptor 2)
- KLF3 (KLF transcription factor 3)
- DLC1 (DLC1 Rho GTPase activating protein)
- UBR2 (ubiquitin protein ligase E3 component n-recognin 2)
- ALG12 (ALG12 alpha-1,6-mannosyltransferase)
- ARMC6 (armadillo repeat containing 6)
- AFF3 (ALF transcription elongation factor 3)
- PEX16 (peroxisomal biogenesis factor 16)
- PRSS22 (serine protease 22)
- ERBB2 (erb-b2 receptor tyrosine kinase 2)
- NFKBIB (NFKB inhibitor beta)
- FEZ1 (fasciculation and elongation protein zeta 1)
- ZFHX2 (zinc finger homeobox 2)
- CCDC106 (coiled-coil domain containing 106)
- ARVCF (ARVCF delta catenin family member)
- L3MBTL1 (L3MBTL histone methyl-lysine binding protein 1)
- SIGLEC7 (sialic acid binding Ig like lectin 7)
- GPATCH4 (G-patch domain containing 4 (gene/pseudogene))
- SHANK2 (SH3 and multiple ankyrin repeat domains 2)
- LENEP (lens epithelial protein)
- ICA1 (islet cell autoantigen 1)
- GPC1 (glypican 1)
- TNFRSF14 (TNF receptor superfamily member 14)
- IFT122 (intraflagellar transport 122)
- PFKFB2 (6-phosphofructo-2-kinase/fructose-2,6-biphosphatase 2)
- SLC12A4 (solute carrier family 12 member 4)
- FCAR (Fc alpha receptor)
- RYR2 (ryanodine receptor 2)
- AOAH (acyloxyacyl hydrolase)
- HAB1
- CEP170B (centrosomal protein 170B)
- ZNF44 (zinc finger protein 44)
- MFAP3L (microfibril associated protein 3 like)
- KCNA2 (potassium voltage-gated channel subfamily A member 2)
- SYT5 (synaptotagmin 5)
- YLPM1 (YLP motif containing 1)
- SORBS2 (sorbin and SH3 domain containing 2)
- LINC03124 (long independently transcribed non-coding RNA 3124)
- ATP2C2 (ATPase secretory pathway Ca2+ transporting 2)
- TSFM (Ts translation elongation factor, mitochondrial)
- WDR25 (WD repeat domain 25)
- WIZ (WIZ zinc finger)
- BCAP29 (B cell receptor associated protein 29)
- P2RY11 (purinergic receptor P2Y11)
- CLEC2D (C-type lectin domain family 2 member D)
- BIRC3 (baculoviral IAP repeat containing 3)
- ZNF280A (zinc finger protein 280A)
- PAX5 (paired box 5)
- PHC3 (polyhomeotic homolog 3)
- LILRB2 (leukocyte immunoglobulin like receptor B2)
- TPM3 (tropomyosin 3)
- PAOX (polyamine oxidase)
- SLFN12 (schlafen family member 12)
- COQ8B (coenzyme Q8B)
- TRBC1 (T cell receptor beta constant 1)
- B9D1 (B9 domain containing 1)
- DCSTAMP (dendrocyte expressed seven transmembrane protein)
- CDC25C (cell division cycle 25C)
- CCDC85C (coiled-coil domain containing 85C)
- DTNB (dystrobrevin beta)
- TSHB (thyroid stimulating hormone subunit beta)
- AP2A2 (adaptor related protein complex 2 subunit alpha 2)
- HFE (homeostatic iron regulator)
- MDFI (MyoD family inhibitor)
- SKIL (SKI like proto-oncogene)
- PIP4K2B (phosphatidylinositol-5-phosphate 4-kinase type 2 beta)
- CDHR2 (cadherin related family member 2)
- TRIM25 (tripartite motif containing 25)
- FCGR3B (Fc gamma receptor IIIb)
- SYDE1 (synapse defective Rho GTPase activating protein 1)
- DDAH2 (DDAH family member 2, ADMA-independent)
- SLC66A1 (solute carrier family 66 member 1)
- F2RL3 (F2R like thrombin or trypsin receptor 3)
- PBXIP1 (PBX homeobox interacting protein 1)
- TPD52L1 (TPD52 like 1)
- CRTC1 (CREB regulated transcription coactivator 1)
- SYT13 (synaptotagmin 13)
- AFF1 (ALF transcription elongation factor 1)
- GRM4 (glutamate metabotropic receptor 4)
- CHST4 (carbohydrate sulfotransferase 4)
- ADCY9 (adenylate cyclase 9)

Down-regulated or lower (100):
- STAG3 (STAG3 cohesin complex component)
- BEST1 (bestrophin 1)
- SPACA9 (sperm acrosome associated 9)
- ZNF76 (zinc finger protein 76)
- SH2D4A (SH2 domain containing 4A)
- RHBDF1 (rhomboid 5 homolog 1)
- EPHB6 (EPH receptor B6)
- C9ORF38
- MRAS (muscle RAS oncogene homolog)
- SPRR2B (small proline rich protein 2B)
- BTN3A1 (butyrophilin subfamily 3 member A1)
- LIN7B (lin-7 cell polarity scaffold B)
- NINJ2 (ninjurin 2)
- ZC2HC1A (zinc finger C2HC-type containing 1A)
- SNX16 (sorting nexin 16)
- ACP3 (acid phosphatase 3)
- BRAF (B-Raf proto-oncogene, serine/threonine kinase)
- EPHX1 (epoxide hydrolase 1)
- LINS1 (lines homolog 1)
- MRPL52 (mitochondrial ribosomal protein L52)
- PIGZ (phosphatidylinositol glycan anchor biosynthesis class Z (Gwada blood group))
- ABCA7 (ATP binding cassette subfamily A member 7)
- LAX1 (lymphocyte transmembrane adaptor 1)
- MAP3K8 (mitogen-activated protein kinase kinase kinase 8)
- IGLL3P (immunoglobulin lambda like polypeptide 3, pseudogene)
- BPI (bactericidal permeability increasing protein)
- ABCA5 (ATP binding cassette subfamily A member 5)
- LGALS4 (galectin 4)
- TXLNG (taxilin gamma)
- RPS6KA4 (ribosomal protein S6 kinase A4)
- RAB3IL1 (RAB3A interacting protein like 1)
- H2AC17 (H2A clustered histone 17)
- H2BC15 (H2B clustered histone 15)
- H2AC8 (H2A clustered histone 8)
- MEFV (MEFV innate immunity regulator, pyrin)
- PTGES2 (prostaglandin E synthase 2)
- QSER1 (glutamine and serine rich 1)
- DGKG (diacylglycerol kinase gamma)
- LPAR6 (lysophosphatidic acid receptor 6)
- DOCK4 (dedicator of cytokinesis 4)
- CA5BP1 (carbonic anhydrase 5B pseudogene 1)
- RNASEL (ribonuclease L)
- IFI6 (interferon alpha inducible protein 6)
- LOC100288941
- LRFN4 (leucine rich repeat and fibronectin type III domain containing 4)
- NXPH4 (neurexophilin 4)
- TTLL1 (TTL family tubulin polyglutamylase complex subunit L1)
- MREG (melanoregulin)
- SMARCD3 (SWI/SNF related BAF chromatin remodeling complex subunit D3)
- VEGFC (vascular endothelial growth factor C)
- GATA6 (GATA binding protein 6)
- RHBDF2 (rhomboid 5 homolog 2)
- SKI (SKI proto-oncogene)
- KLHL36 (kelch like family member 36)
- C22orf46P (chromosome 22 open reading frame 46, pseudogene)
- ZNF134 (zinc finger protein 134)
- NOTCH4 (notch receptor 4)
- COL9A2 (collagen type IX alpha 2 chain)
- GNG7 (G protein subunit gamma 7)
- RAB4B (RAB4B, member RAS oncogene family)
- CCRL2 (C-C motif chemokine receptor like 2)
- TNS2 (tensin 2)
- BPHL (biphenyl hydrolase like)
- DYNC2H1 (dynein cytoplasmic 2 heavy chain 1)
- TTC4 (tetratricopeptide repeat domain 4)
- QPCTL (glutaminyl-peptide cyclotransferase like)
- SIRT2 (sirtuin 2)
- KLHL28 (kelch like family member 28)
- GNRH1 (gonadotropin releasing hormone 1)
- PRSS12 (serine protease 12)
- MITF (melanocyte inducing transcription factor)
- ACADSB (acyl-CoA dehydrogenase short/branched chain)
- HOPX (HOP homeobox)
- TAGLN (transgelin)
- MYH15 (myosin heavy chain 15)
- ZBTB22 (zinc finger and BTB domain containing 22)
- NCKAP1L (NCK associated protein 1 like)
- OR7E47P (olfactory receptor family 7 subfamily E member 47 pseudogene)
- PGP (phosphoglycolate phosphatase)
- PLCB3 (phospholipase C beta 3)
- EXO5 (exonuclease 5)
- VEZT (vezatin, adherens junctions transmembrane protein)
- PRMT7 (protein arginine methyltransferase 7)
- FGL1 (fibrinogen like 1)
- RCAN3 (regulator of calcineurin 3)
- ADTRP (androgen dependent TFPI regulating protein)
- ZNF432 (zinc finger protein 432)
- HOXC8 (homeobox C8)
- AHDC1 (AT-hook DNA binding motif containing 1)
- KANSL1L (KAT8 regulatory NSL complex subunit 1 like)
- GJA8 (gap junction protein alpha 8)
- CAMKMT (calmodulin-lysine N-methyltransferase)
- MAP3K1 (mitogen-activated protein kinase kinase kinase 1)
- SPINK2 (serine peptidase inhibitor Kazal type 2)
- GPX2 (glutathione peroxidase 2)
- PTPRS (protein tyrosine phosphatase receptor type S)
- BGLAP (bone gamma-carboxyglutamate protein)
- LHFPL6 (LHFPL tetraspan subfamily member 6)
- RNF2 (ring finger protein 2)
- LRRC20 (leucine rich repeat containing 20)
